Organism: Mus musculus
Source: Enrichr library HDSigDB Mouse 2021
Set type: gene signatures collected for Huntington's disease research
Resource: https://www.hdinhd.org/

Genes (576):
Abat, Abcb9, Abi2, Abl2, Ablim2, Actn2, Actr3b, Acvr1c, Adamts17, Adamts3, Adamtsl1, Adcy5, Adcy9, Add2, Adgrb1, Adgrb2, Adgrb3, Adgrl3, Agfg2, Ahcyl2, Ahi1, Alcam, Alk, Ank3, Ankrd33b,
Anks1b, Ano3, Apbb2, Arel1, Arf3, Arhgap10, Arhgap26, Arhgap32, Arhgap33, Arhgef2, Arhgef3, Arhgef9, Armc9, Arnt2, Arpp19, Arpp21, Asic2, Atp1a1, Atp1a3, Atp1b3, Atp2a2, Atp2b1, Atp2b2, Atp2b4, Atp2c1,
Atp8a1, Atxn1, Auts2, B3galt1, Bach2, Baiap2, Bcl11b, Bcr, Brinp1, Brinp2, C1qtnf4, C2cd2, Cacna1c, Cacna1i, Cacna2d3, Cacnb2, Cacnb4, Cacng3, Cacng4, Cadm2, Calm2, Caln1, Camk1d, Camk2a, Camk2b,
Camk4, Camkk2, Camkv, Cap2, Casz1, Ccdc187, Ccser1, Cdh11, Cdh13, Cdh22, Cdh9, Cdk17, Celf2, Celf4, Celf5, Cfap20dc, Chd4, Chn1, Chn2, Chst11, Chst9, Ckb, Clstn2, Clstn3, Cnksr2,
Cnr1, Cntn5, Cntnap3, Col27a1, Coq10b, Cpeb2, Cplx2, Cpne5, Cracdl, Csmd3, Ctnna3, Cttnbp2, Cx3cl1, Cyld, Cyp46a1, Cyria, Dab1, Dclk1, Dennd4a, Deptor, Dgkb, Dgkg, Dgkh, Dgkz, Diaph2,
Dip2b, Dip2c, Dlgap2, Dlgap3, Dlgap4, Dnmt3a, Dock10, Dock3, Dpp10, Dpp6, Drd1, Dtna, Dtnb, Efr3b, Elapor1, Elmo1, Elmod1, Eml1, Enox1, Epb41l3, Epha4, Epha7, Ephb1, Erbb4, Erc2,
Ext1, Fam110b, Fam135b, Fam184b, Fam219a, Fgf13, Fgf14, Fhit, Fnbp1l, Fndc3b, Fnip2, Foxp1, Foxp2, Fras1, Frmd4b, Frmpd4, Fry, Fus, Gabra2, Gabra4, Gabrb3, Gabrg3, Gad1, Gad2, Galnt13,
Galnt17, Galnt18, Galntl6, Gas7, Gdpd5, Gfod1, Ghr, Glp2r, Gls, Gnal, Gnb5, Gng7, Gpc6, Gphn, Gpm6b, Gpr149, Gpr158, Gpr63, Gpr83, Gpr88, Gprin3, Gramd1b, Gria2, Gria3, Grid1,
Grik2, Grik5, Grin1, Grin2a, Grin2b, Grip1, Gripap1, Grm3, Grm5, Grm7, Gsg1l, Hap1, Hdac9, Hecw2, Herc1, Hivep2, Hlf, Homer1, Hs3st4, Hs6st2, Htr4, Icam5, Igsf21, Igsf9b, Il1rapl1,
Ildr2, Inf2, Inpp4b, Iqsec1, Itga11, Itga5, Itpka, Itpr1, Ivns1abp, Jakmip1, Jarid2, Jcad, Jph4, Kalrn, Kank3, Kazn, Kcnab1, Kcnb1, Kcnd2, Kcnh1, Kcnip2, Kcnip3, Kcnip4, Kcnk2, Kcnn2,
Kcnq3, Kcnq5, Kcnt2, Kctd1, Kctd16, Kdm3a, Khdrbs3, Kif17, Kirrel3, Klf9, Klhl2, Klhl29, Ksr2, Lix1, Lmo4, Lmtk2, Lrrc49, Lrrc7, Lrrfip1, Lrrk2, Lrrtm4, Lrtm1, Lsamp, Lynx1, Lzts1,
Lzts3, Macrod1, Map2k1, Mapk1, Mapk4, Mapt, Mark1, Mark2, Mat2a, Matk, Mdfic, Mdga1, Mdga2, Mdk, Mef2d, Meis2, Mest, Mgll, Mical3, Micu1, Mme, Mpp7, Mpped2, Mras, Msra,
Mtcl1, Mtus2, Myh10, Myo16, Myt1l, Nav2, Nbea, Ndrg4, Nebl, Necab1, Nedd4l, Negr1, Nell1, Neto1, Neto2, Nfatc2, Ngef, Nhsl2, Nin, Nnat, Nos1ap, Npas2, Nptn, Nr4a1, Nrcam,
Nrg1, Nrg3, Nrgn, Nrxn3, Nsf, Nsg2, Ntm, Ntrk2, Ntrk3, Nup93, Olfm3, Opcml, Osbp2, Osbpl8, Otof, Otud7a, Oxct1, P4ha1, Pacsin1, Pard3, Pbx3, Pcdh15, Pcdh17, Pcdh7, Pcp4,
Pcsk2, Pdcd4, Pde10a, Pde1b, Pde4a, Pde4b, Pde4d, Pde4dip, Pde7b, Pde8b, Pde9a, Pdia5, Pdzd2, Peli2, Penk, Pex5l, Phactr1, Phc2, Pi4ka, Pik3c2b, Pitpnc1, Pkig, Pla2g3, Plcb1, Plcl1,
Plcl2, Plcxd3, Plekha5, Plekhg5, Plppr1, Plppr5, Plxdc1, Plxna4, Pmepa1, Ppargc1b, Ppp1r16b, Ppp1r1a, Ppp1r1b, Ppp1r2, Ppp1r9a, Ppp2r2a, Ppp3ca, Ppp4r4, Prelid3a, Prickle1, Prkar2b, Prkcb, Prkce, Prkd1, Psd3,
Ptchd1, Ptk2b, Ptpn5, Ptpre, Ptprg, Ptprm, Ptprn, Ptprn2, Ptprs, R3hdm1, R3hdm2, Rab3b, Rab40b, Rabgap1l, Ramp1, Rap1gap, Rapgef4, Rarb, Rasal2, Rasgef1a, Rasgef1b, Rasgrp1, Rassf8, Rbfox1, Rbfox3,
Rbm20, Rbms1, Rbms3, Rcan2, Reep1, Rgs17, Rgs20, Rgs7bp, Rgs8, Rgs9, Rhbdl3, Rhobtb2, Ric8b, Rimbp2, Rnf112, Rnf150, Robo1, Rph3a, Rps6ka2, Rps6ka3, Rsrp1, Runx1t1, Runx2, Rxrg, Ryr1,
Ryr2, Ryr3, S100pbp, Samd12, Scamp1, Scarb1, Scn2a, Scn4b, Sec14l1, Sema3e, Sema5a, Sema5b, Sema6d, Serpine2, Sesn3, Sez6, Sgcd, Sh3gl2, Sh3gl3, Sh3pxd2a, Sh3rf3, Shank3, Shc3, Shisa9, Sipa1l1,
Slc22a3, Slc24a2, Slc24a4, Slc2a13, Slc2a3, Slc35f1, Slc35f3, Slc44a1, Slc44a5, Slc4a4, Slc6a6, Slc8a2, Slit3, Smad3, Sntb2, Socs2, Sorbs1, Sorbs2, Sorcs1, Sorcs2, Sorl1, Sort1, Spag5, Speg, Spock1,
Spon1, Spred1, Spred2, Sptb, Sptbn4, Srcin1, Srebf2, Srgap1, Srrm3, Ssbp2, Ssbp4, Stag1, Stau2, Stox2, Strip2, Strn, Stum, Stxbp5l, Sv2c, Svop, Syndig1, Syndig1l, Syne1, Syt1, Syt16,
Syt6, Tac1, Tacc1, Tacr1, Tanc2, Tbc1d8, Tef, Tenm4, Tesc, Tgfa, Thsd4, Tiam1, Tll1, Tln2, Tmeff1, Tmem132b, Tmem178b, Tmem191, Tmod1, Tmtc4, Tnrc6c, Tox, Trim35, Trim9, Trio,
Trpc7, Trpm3, Tshz1, Tsnax, Ttc19, Ttyh1, Ubl3, Ubr5, Ulk4, Unc13a, Unc13c, Unc79, Utrn, Vipr1, Wipf3, Wscd2, Wwc1, Xkr6, Xylt1, Yipf1, Ypel2, Zdhhc14, Zfyve28, Zmynd8, Znrf1,
Zswim5

Set: Genes Down-Regulated In Foxp2/Olfm3-expressing Neurons Of R6/2 Vs WT PMID32681824
Study: PMID:32681824
